Organism: Homo sapiens
Source: Enrichr library LINCS L1000 Chem Pert
Set type: genes differentially expressed after treatment with a drug or compound
Resource: https://clue.io/

Up-regulated or higher (41):
ALDH7A1, ALOX5AP, APEX1, BMP3, CEBPZ, CHAC1, CNOT3, COPZ1, CUL9, FAM53B, GAPDH, GGCX, HSPA1A, HSPG2, ID4, IDH3G, IDUA, IFI44L, IL27RA, INO80B, INTS9, ITPR1, KCND3, LOC644450, MARS1,
NEU2, NRF1, NRSN2, NRTN, OR7A5, PCNA, PDE4DIP, PGGT1B, PHC1, WASHC3, XK, YRDC, ZKSCAN5, ZWILCH, ZWINT, ZXDC

Down-regulated or lower (25):
- DNAJC4 (DnaJ heat shock protein family (Hsp40) member C4)
- IGFBP2 (insulin like growth factor binding protein 2)
- ASIC2 (acid sensing ion channel subunit 2)
- FAS (Fas cell surface death receptor)
- CYP51A1 (cytochrome P450 family 51 subfamily A member 1)
- ARL4C (ARF like GTPase 4C)
- UTP25 (UTP25 small subunit processome component)
- PTGS1 (prostaglandin-endoperoxide synthase 1)
- DPYD (dihydropyrimidine dehydrogenase)
- DNAH17 (dynein axonemal heavy chain 17)
- ARL2BP (ARF like GTPase 2 binding protein)
- CENPM (centromere protein M)
- GATA3 (GATA binding protein 3)
- CHMP1B (charged multivesicular body protein 1B)
- PSMC6 (proteasome 26S subunit, ATPase 6)
- CLDN7 (claudin 7)
- CLTB (clathrin light chain B)
- PRDX6 (peroxiredoxin 6)
- PVRIG (PVR related immunoglobulin domain containing)
- ABHD5 (abhydrolase domain containing 5, lysophosphatidic acid acyltransferase)
- PARP2 (poly(ADP-ribose) polymerase 2)
- AHSA1 (activator of HSP90 ATPase activity 1)
- CAPN6 (calpain 6)
- EYA2 (EYA transcriptional coactivator and phosphatase 2)
- CIB2 (calcium and integrin binding family member 2)

Gene set: CPC001 PC3 6H-zd 7155 hydrochloride-10.0
